CPC005 A375 6H-paxilline-10.0
Homo sapiens, Enrichr library LINCS L1000 Chem Pert

Set type: genes differentially expressed after treatment with a drug or compound
Resource: https://clue.io/

Up-regulated or higher (55):
- AAGAB (alpha and gamma adaptin binding protein)
- ABR (ABR activator of RhoGEF and GTPase)
- ACAA2 (acetyl-CoA acyltransferase 2)
- AP1S1 (adaptor related protein complex 1 subunit sigma 1)
- CAPG (capping actin protein, gelsolin like)
- CHAC1 (ChaC glutathione specific gamma-glutamylcyclotransferase 1)
- CLU (clusterin)
- COL4A3 (collagen type IV alpha 3 chain)
- CTSE (cathepsin E)
- CUL9 (cullin 9)
- CXCR5 (C-X-C motif chemokine receptor 5)
- DICER1 (dicer 1, ribonuclease III)
- DYRK1B (dual specificity tyrosine phosphorylation regulated kinase 1B)
- ECPAS (Ecm29 proteasome adaptor and scaffold)
- EDEM1 (ER degradation enhancing alpha-mannosidase like protein 1)
- ENDOU (endonuclease, poly(U) specific)
- EZR (ezrin)
- FSD1 (fibronectin type III and SPRY domain containing 1)
- HTR5A (5-hydroxytryptamine receptor 5A)
- IBTK (inhibitor of Bruton tyrosine kinase)
- IFT22 (intraflagellar transport 22)
- INTS9 (integrator complex subunit 9)
- ITGA2B (integrin subunit alpha 2b)
- JUN (Jun proto-oncogene, AP-1 transcription factor subunit)
- KCNMA1 (potassium calcium-activated channel subfamily M alpha 1)
- KDM3A (lysine demethylase 3A)
- KIAA0319L (KIAA0319 like)
- LMX1B (LIM homeobox transcription factor 1 beta)
- MIA2 (MIA SH3 domain ER export factor 2)
- MLEC (malectin)
- MPZL1 (myelin protein zero like 1)
- NCAPD2 (non-SMC condensin I complex subunit D2)
- NCR1 (natural cytotoxicity triggering receptor 1)
- NPAT (nuclear protein, coactivator of histone transcription)
- NPDC1 (neural proliferation, differentiation and control 1)
- NRG1 (neuregulin 1)
- PGAM1 (phosphoglycerate mutase 1)
- PHKA1 (phosphorylase kinase regulatory subunit alpha 1)
- PMEPA1 (prostate transmembrane protein, androgen induced 1)
- PPFIBP1 (PPFIB scaffold protein 1)
- PRDM16 (PR/SET domain 16)
- PTPN21 (protein tyrosine phosphatase non-receptor type 21)
- RECK (reversion inducing cysteine rich protein with kazal motifs)
- RENBP (renin binding protein)
- RPS6KB1 (ribosomal protein S6 kinase B1)
- TBC1D1 (TBC1 domain family member 1)
- TMEM161A (transmembrane protein 161A)
- USP15 (ubiquitin specific peptidase 15)
- WASHC3 (WASH complex subunit 3)
- ZNF783 (zinc finger protein 783)
- ZNF787 (zinc finger protein 787)
- ZNF79 (zinc finger protein 79)
- ZNHIT2 (zinc finger HIT-type containing 2)
- ZNHIT3 (zinc finger HIT-type containing 3)
- ZNHIT6 (zinc finger HIT-type containing 6)

Down-regulated or lower (41):
ABHD5, ACOX1, ACSBG1, ADRA1A, ADRB3, AP1M2, APOOL, ARMC9, ARTN, ATG9A, ATP6V0B, B4GALT7, BEX4, BTD, CASP1, CCDC25, CD8B, CDC27, CDK13, CREB3L1, DDX27, DDX60, DLEC1, DPYSL4, DUSP1,
E2F3, ESRRA, FXR1, HFE, HLF, IGFBP3, IL1R1, IL6ST, NPFFR1, PLEKHJ1, PODNL1, PPIG, RARB, RHOV, SMYD3, TMEM267
